Organism: Homo sapiens
Source: Enrichr library LINCS L1000 Chem Pert
Set type: genes differentially expressed after treatment with a drug or compound
Resource: https://clue.io/

Up-regulated or higher (100):
- AASS (aminoadipate-semialdehyde synthase)
- ABCD3 (ATP binding cassette subfamily D member 3)
- ABR (ABR activator of RhoGEF and GTPase)
- ACD (ACD shelterin complex subunit and telomerase recruitment factor)
- AK2 (adenylate kinase 2)
- APAF1 (apoptotic peptidase activating factor 1)
- APBA1 (amyloid beta precursor protein binding family A member 1)
- ARHGAP28 (Rho GTPase activating protein 28)
- ARHGEF3 (Rho guanine nucleotide exchange factor 3)
- BRD3OS (BRD3 opposite strand)
- BSPRY (B-box and SPRY domain containing)
- CACNG5 (calcium voltage-gated channel auxiliary subunit gamma 5)
- CALY (calcyon neuron specific vesicular protein)
- CBLL1 (Cbl proto-oncogene like 1)
- CCL25 (C-C motif chemokine ligand 25)
- CCND1 (cyclin D1)
- CD44 (CD44 molecule (IN blood group))
- CDC27 (cell division cycle 27)
- CDH3 (cadherin 3)
- CDHR1 (cadherin related family member 1)
- CEP76 (centrosomal protein 76)
- CMAS (cytidine monophosphate N-acetylneuraminic acid synthetase)
- CNMD (chondromodulin)
- COIL (coilin)
- COL10A1 (collagen type X alpha 1 chain)
- COL4A3 (collagen type IV alpha 3 chain)
- CRYGB (crystallin gamma B)
- CYP2E1 (cytochrome P450 family 2 subfamily E member 1)
- DECR2 (2,4-dienoyl-CoA reductase 2)
- DGCR11 (DiGeorge syndrome critical region gene 11)
- DICER1 (dicer 1, ribonuclease III)
- DNMT1 (DNA methyltransferase 1)
- DSG2 (desmoglein 2)
- DUSP5 (dual specificity phosphatase 5)
- ELAVL1 (ELAV like RNA binding protein 1)
- ERO1A (endoplasmic reticulum oxidoreductase 1 alpha)
- FAIM (Fas apoptotic inhibitory molecule)
- FOXC2 (forkhead box C2)
- GPR22 (G protein-coupled receptor 22)
- GRN (granulin precursor)
- GTF2H3 (general transcription factor IIH subunit 3)
- GYS1 (glycogen synthase 1)
- HEMK1 (HemK methyltransferase 1, mitochondrial release factors N(5)-glutamine)
- HLF (HLF transcription factor, PAR bZIP family member)
- HLTF (helicase like transcription factor)
- HNF4G (hepatocyte nuclear factor 4 gamma)
- HOMER2 (homer scaffold protein 2)
- HSD17B11 (hydroxysteroid 17-beta dehydrogenase 11)
- HSP90B1 (heat shock protein 90 beta family member 1)
- HSPH1 (heat shock protein family H (Hsp110) member 1)
- IFNGR1 (interferon gamma receptor 1)
- IGHM (immunoglobulin heavy constant mu)
- IL6ST (interleukin 6 cytokine family signal transducer)
- IRS4 (insulin receptor substrate 4)
- ITGB3 (integrin subunit beta 3)
- ITPR1 (inositol 1,4,5-trisphosphate receptor type 1)
- IVD (isovaleryl-CoA dehydrogenase)
- KHDRBS3 (KH RNA binding domain containing, signal transduction associated 3)
- KIF18B (kinesin family member 18B)
- KIF1C (kinesin family member 1C)
- KIRREL1 (kirre like nephrin family adhesion molecule 1)
- LAP3 (leucine aminopeptidase 3)
- MELK (maternal embryonic leucine zipper kinase)
- MPP3 (MAGUK p55 scaffold protein 3)
- NOTCH1 (notch receptor 1)
- NPTN (neuroplastin)
- NR2F6 (nuclear receptor subfamily 2 group F member 6)
- NR3C1 (nuclear receptor subfamily 3 group C member 1)
- NREP (neuronal regeneration related protein)
- NRG1 (neuregulin 1)
- OR10J1 (olfactory receptor family 10 subfamily J member 1)
- PCNA (proliferating cell nuclear antigen)
- PHGDH (phosphoglycerate dehydrogenase)
- PNLIPRP2 (pancreatic lipase related protein 2 (gene/pseudogene))
- PRY (PTPN13 like Y-linked)
- PSMB5 (proteasome 20S subunit beta 5)
- PTK2B (protein tyrosine kinase 2 beta)
- RAB14 (RAB14, member RAS oncogene family)
- REEP5 (receptor accessory protein 5)
- REG1CP (regenerating family member 1 gamma, pseudogene)
- SFRP1 (secreted frizzled related protein 1)
- SMYD3 (SET and MYND domain containing 3)
- ST3GAL6 (ST3 beta-galactoside alpha-2,3-sialyltransferase 6)
- SYTL2 (synaptotagmin like 2)
- TADA3 (transcriptional adaptor 3)
- TBC1D1 (TBC1 domain family member 1)
- TBC1D13 (TBC1 domain family member 13)
- TCP11L1 (t-complex 11 like 1)
- TFPI (tissue factor pathway inhibitor)
- TGFB2 (transforming growth factor beta 2)
- TLCD3A (TLC domain containing 3A)
- TRAM2 (translocation associated membrane protein 2)
- UBE2C (ubiquitin conjugating enzyme E2 C)
- UBQLN2 (ubiquilin 2)
- UTP14A (UTP14A small subunit processome component)
- WASHC3 (WASH complex subunit 3)
- ZCCHC24 (zinc finger CCHC-type containing 24)
- ZNF512B (zinc finger protein 512B)
- ZNF586 (zinc finger protein 586)
- ZNF768 (zinc finger protein 768)

Down-regulated or lower (53):
ADO, AICDA, AMBN, APIP, APPBP2, ARHGAP25, ARL3, ATF7IP, ATXN7L1, BABAM2, BBIP1, BCAT1, BLOC1S1, CALM1, CALU, CAMK2A, CAPRIN2, CCN2, CD320, CD69, CHKA, CIAO1, COPB2, DAXX, DCAF16,
DEPDC5, DNAJB1, EBP, EGFR, ETV5, EXOC2, FLOT1, FOS, FXYD6, GCAT, GDI2, GNAT1, GNRHR, H2BC8, HESX1, HLA-DMA, HNRNPL, HROB, HS3ST1, IDH2, KIF14, LINC01565, LPGAT1, NPRL2, RPN1,
SESN1, TLR4, VCAN

Set: CPC006 A375 6H-mw-ras12-10.0
